Organism: Homo sapiens
Source: BioGRID ORCS
Library: Avana (CRISPRn, knockout, Cas9)
Format: Pool, negative selection
Genes scored: 17670
Analysis: CERES
Hit criterion: Score.2 (FDR) < 0.05
Study: Meyers RM (2017), PMID 29083409

Hits (2188):
RAN, SS18L2, YRDC, POLR2L, PSMB3, CHAF1B, TXNL4A, AIRIM, ZMAT2, KIF11, POLR2J, BUB3, CDC123, PSMB6, EEF2, SNRPD1, FARSB, DBR1, WEE1, POLR1C, RPL37, RPL23, RPL12, LUC7L3, WDR82,
RPS20, CDK1, RFC2, ANKLE2, KPNB1, MYC, PSMA3, DPAGT1, RPS11, GINS2, TBC1D3C, SNRPF, PCNA, PHF5A, SNRNP200, VPS25, YARS1, SARS1, LSM2, SF3A1, NEDD1, RPP21, PSMD14, DONSON, ESPL1,
POP5, MAK16, MMS22L, SMU1, RACK1, CDCA8, CDC45, EIF2S1, DUT, CDC27, POLR3A, RPAIN, SNRPB, PSMA6, POLR2I, ETF1, PSMD7, POLR3K, RUVBL1, CENPW, BRF2, RPL9, H3C15, HAUS1, TOP2A,
PAFAH1B1, PRPF19, CPSF4, CCT3, TAF6, SRSF2, TIMM10, NOC3L, COPS6, DDB1, UTP4, CDC5L, RPL27, ATP6V0C, POLR3H, MARS2, PMPCB, GEMIN5, DYNLRB1, RBM22, PRPF38B, POLR3B, SNAPC1, RRM1, ATP6V1B2,
RBM25, FAU, SUPT6H, MED30, RRM2, AARS1, PPWD1, TARS1, CDK7, SOD1, GTPBP4, NCBP2, BUD23, NUP43, CLTC, RNGTT, DHX37, POLR2A, PFDN2, RPS13, RPL4, PRELID1, YARS2, RPL18, TRMT112,
GUK1, CDC7, ATP6V1F, PSMA1, BUD31, SAP30BP, CIAO3, HNRNPK, RNPC3, RPL11, ANAPC11, WDR43, PSMD6, CDC20, XRCC6, SNRPD2, INTS9, PRPF8, DDX49, URB1, SNRNP25, RPL10A, MED11, LSM8, ADSL,
NDC80, NCAPG, DDX56, TSR1, POLD3, CTCF, DHX8, RFC3, ATP1A1, SF1, NOP56, SAE1, ATP6V1A, POLR2B, SF3B4, MED8, SRBD1, NACA, CDC16, SBDS, ATP6V0B, SDE2, RPS9, RPA2, CDC23,
INTS3, SNAPC3, ATP6V1G1, PRPF31, UTP15, SF3B5, PDRG1, TIMELESS, DHX33, CCND1, NARS1, SLU7, DDX41, VCP, HNRNPH1, DNAJC17, RPL19, NSF, POLR2D, POLR2E, COPB1, SUPT5H, HSPA9, NOP58, SRSF3,
MARS1, ALDOA, PFDN6, COPG1, CHMP6, SFPQ, INTS11, PELP1, AFG2B, NUDT21, PRPF38A, PLK1, EXOSC8, SNRPE, COPA, POP7, RSL24D1, RPS6, PCBP2, SRSF7, EIF2B3, MTBP, RUVBL2, XPO1, RPL24,
NCAPG2, RCC1, TFRC, RPL5, GTF2A2, VHL, RPLP0, DDX24, MCM7, OSGEP, SNRPA1, SF3A2, SEC61A1, PUF60, RPA1, CSNK2B, XAB2, THAP1, SMC2, LYRM4, TBC1D3H, CIAO1, NUP93, WDR18, CHEK1,
RRP12, GPN1, NIP7, COPS5, PSMC5, TXN, PAK1IP1, CUL1, ATP2A2, TRNT1, TBCB, ELP5, LTO1, NUP133, PMPCA, DCTN6, ALG11, POLE, POLE2, PSMA5, PDCD11, DHDDS, PSMA7, EIF4A3, RBM28,
DTYMK, GSPT1, LONP1, KARS1, DNAJC9, RPL14, UTP20, ECD, PDCD2, TAMM41, UBE2M, FBL, TRIAP1, ARMC7, MASTL, HARS2, SPC25, SPC24, NELFB, MCM5, TUBGCP2, RACGAP1, PSMB4, RSL1D1, LRR1,
DDX55, PGD, CCNH, SNW1, RPS16, ZNHIT2, DYNC1H1, NOL10, PSMB5, EIF5, EIF1AD, SF3B1, SEC13, ZPR1, RPLP2, CFAP298, GPN2, CNOT3, CDK9, KIN, PSMA2, SPOUT1, RPS8, CRCP, BIRC5,
RPP40, ISCU, RPS29, RPS3, RPL7, GPS1, SSRP1, URI1, PSMD3, TRAPPC3, MED1, USP36, RPL17, MAD2L2, DAD1, MRPL21, MMS19, ARL2, CLP1, TNPO3, ZBTB11, TCP1, SNU13, UBL5, CDC6,
WDR12, SSU72, CCT4, TRRAP, PSMD4, RPL32, ALG2, PELO, SAP18, SBNO1, CCNA2, RPL18A, RABGGTB, PSMG4, TUBG1, NUP205, ORC6, AP2S1, NOL9, DTL, ZNF830, RPS15A, RPL7A, HAUS5, PWP2,
SMG1, CENATAC, RPP30, GINS1, POLR1A, POLR2C, NUP85, SF3A3, GTF3A, BRIX1, ELP3, GTF2E1, RBBP8, KANSL3, EIF3A, PRMT5, TRAPPC1, ZMAT5, UBTF, DDX42, MIS18BP1, TINF2, NOL6, RPS25, YJU2B,
PAXBP1, RAD21, RABGGTA, MRPS11, ACTL6A, YKT6, TUT1, THOC1, GMPS, EIF3E, EXOSC10, POLR1H, FCF1, MTREX, QARS1, COG3, PPP1R12A, TAF1C, MCM2, POLR3F, CIAO2B, PRIM1, RBM8A, KIF18A, ARIH1,
SUPV3L1, SF3B3, LSM7, AK6, UBR4, WARS1, PSMC2, SYS1, YJU2, DHPS, CARS1, SNRPC, NLE1, TONSL, TARS2, UTP3, POLR3D, HSPE1, RNMT, PCBP1, RBM17, SMC3, RMP64, XRN2, MRPL10,
TTI2, KRR1, SHQ1, AURKB, DDX47, HSPA5, SNRNP27, ELOB, RRS1, NIFK, RPAP1, CRNKL1, CLNS1A, CENPN, NCBP1, CHORDC1, HINFP, HSPD1, WDR75, TANGO6, USP5, EXOSC6, HNRNPM, EIF3G, RPS24,
RPE, USP8, HDAC3, ANAPC2, HEATR1, IARS1, WBP11, TUBB, PPP1R2, UPF2, NRF1, NMD3, MVK, RAD9A, EXOSC4, TICRR, THOC7, TRAIP, IMP4, RPL26, CHERP, CACTIN, IK, RPA3, MRPL33,
NCAPD3, ESF1, DDX10, NAE1, MIS18A, DYNC1I2, CYCS, WDR77, TRPM7, GTF2B, LSG1, DDX54, VMA22, PAM16, ERCC2, RPS14, SMC4, EBNA1BP2, U2AF2, ELP6, ELP1, RPS3A, TAF7, THOC3, GBF1,
AQR, EFTUD2, NUF2, FOXD4, TAF8, RPS28, AP2M1, PCF11, RIOK1, MRPL57, PMF1, NOP2, KIF23, AFG2A, TKT, PHB1, CINP, CPSF2, AURKA, WDR7, EIF3I, UPF1, TAF5, SNAPC5, XPO5,
PPP1R10, SMARCB1, ST20-MTHFS, RPS27A, POLR1B, PTCD3, DARS1, RFC5, SNRPG, TXNRD1, POLR1E, WDR74, SRRT, FNTB, PPP6C, MED26, PSMG3, GINS3, PRPF40A, DPH3, MED4, RPS18, ZNF574, MDN1, PTPN23,
SLC7A6OS, VARS1, EIF3CL, BUB1B, DNAAF10, RARS2, COPB2, PPP4C, NAA50, ACTR2, NOLC1, ERH, NRDE2, RBBP5, MRPL4, NOC4L, MRPS34, NUS1, CWC22, SENP6, RPL3, GPN3, TOMM22, PGS1, PRC1,
IPO11, TMX2, UQCRFS1, CENPK, BMS1, MRPL15, CRKL, SNAPC2, ECT2, RBM19, LRPPRC, SGO1, RPL31, UFM1, RBM39, BYSL, TAF1D, RPL23A, TOPBP1, AAMP, RRN3, RPS17, PSMG1, PRPF4, NMNAT1,
TPR, PLK4, RPS19, NAPA, NUP88, USPL1, UBA2, DNM2, MTOR, KTI12, NHLRC2, GNL2, EIF3D, POLR2H, PPP1R8, EPRS1, MRTO4, MRPS23, DDX23, UBE2N, RPL8, BRD4, SMN2, HYOU1, EIF3M,
U2AF1, RAE1, FEN1, BORA, RPS12, EMC3, SLC39A7, CAPZB, CDT1, MRPL16, NDUFB6, METTL16, GARS1, TOMM40, TTC1, PTPA, UFD1, BRCA1, SACM1L, TFAM, ANAPC5, RPN1, INTS5, NFYC, EMC7,
CMPK1, ARF4, SYMPK, PSMA4, MCM3, IARS2, RPL37A, ENO1, VMA12, KRI1, GEMIN6, RBBP4, CPSF1, COX7C, ATP6V1E1, ELL, SMG5, PSMG2, NAA15, EIF5A, CHAF1A, GTF2A1, NSMCE3, COPS3, TBCC,
POLR1F, HAUS6, SASS6, ARCN1, IMP3, TMED7, SCFD1, PRMT1, SRSF1, ROMO1, ANAPC4, HNRNPC, FBXO5, PSMD13, RFT1, RPP14, PIK3C3, EIF6, GNB1L, CHMP7, RGPD6, NEDD8, SRP14, CNIH4, FIP1L1,
PI4KA, RPAP2, PSMC6, CTDP1, IMPDH2, ZC3H8, VPS13D, DMAP1, ISY1, TRAPPC4, DCTN5, RPL6, EEF1A1, NOP16, MRPL12, SRSF11, TARDBP, NOM1, HARS1, MED6, COPE, LETM1, MRPL27, PCID2, PSMC3,
LSM3, MPHOSPH10, CDIPT, EARS2, TPX2, GRWD1, EXOSC5, ATR, NDUFS5, U2SURP, MTPAP, CCDC86, PRELID3B, MRPL18, SRP72, NOP10, ILF3, GRPEL1, GTF2E2, NFYB, UQCRC2, MYBBP1A, TRAPPC11, POLR2F, SRP54,
RPL27A, PYROXD1, CHMP2A, MNAT1, SOD2, GLRX5, MRPL14, DHX15, CYC1, SART3, NUDC, NOB1, PRPF6, KCMF1, RTCB, MVD, UROD, NSA2, COPS8, SON, PPP2CA, RPL13, SRRM1, CCT2, TPI1,
HMGCR, WDR3, EIF4E, BRF1, CKAP5, TSG101, RPS15, SNAP23, MRPL38, RAD17, MRPS7, SYF2, WDHD1, TERF2, TELO2, H2BC11, CHMP5, SF3B2, AFG3L2, COPS4, RPAP3, THOC5, UBA5, UBE2L3, NCAPH2,
EEF2KMT, ACTR6, RRP7A, MRPS26, VPS41, PPP1R11, PHAX, HMGCS1, POLR2G, PGAM1, BDP1, MRPL43, CSE1L, ALG14, ANAPC13, NXF1, SNRNP35, MRPL39, NSMCE1, EIF2B2, LAMTOR4, CDC37, MRPS22, VPS33A, ATP6V1D,
CDC40, RAD51D, COASY, PRPF3, NPLOC4, WDR5, PNPT1, PKM, CUL2, OIP5, NDOR1, RABIF, EIF4A1, ILF2, POLR2K, MCM4, SRP68, AHCTF1, MAT2A, RPL15, PSMB2, NUBP1, TEX10, MCM6, RNPS1,
UBA3, ISCA2, GTF3C6, MEPCE, CMTR1, NUTF2, ACTB, NFS1, PPAN, TMEM258, WNK1, NAMPT, FASTKD5, PDAP1, POLR3C, SNRNP70, ACO2, EP400, PPA1, MED9, INTS7, RRP15, CPSF3, POP1, UBC,
RPL36, SNRPD3, MED17, RPL35, SNF8, IPO7, GINS4, INTS4, SUGP1, ATRIP, RPN2, AARS2, MFAP1, MRPS18B, MRPL49, BOP1, MRPL45, PARS2, UTP18, TTC27, TBL3, HIRA, ZNHIT3, LTV1, GTF2F2,
SEPHS2, PPAT, PWP1, SRFBP1, SNRPB2, CIAPIN1, TLN1, ANAPC15, GLE1, CTPS1, CDCA5, MRPS21, RBM48, MRPS12, GRB2, MRPS6, RPS2, BARD1, DLD, DCLRE1B, XRCC3, NAT10, RIC1, UXS1, VIRMA,
NAPG, PES1, EXOSC3, SEH1L, BRAT1, OR4F4, RBMXL1, DIS3, HAUS8, SLC25A3, STIL, CSTF1, RPL38, GNL3, RCC1L, INTS6, NVL, TMED2, SNIP1, PET117, BCAS2, TOP3A, GAPDH, DDOST, RMI1,
CCDC51, RBBP6, RANBP2, KCTD10, ABCF1, CHCHD4, FDXR, CCDC59, DCTN3, NOP9, EEF1G, MRPS24, SNRNP40, REV3L, TRAPPC8, TMA16, PITRM1, LSM6, MRPS5, RAB6A, WDR46, GEMIN4, VPS28, NUP98, METTL14,
XRCC5, UBAP1, PSMD2, ELAC2, SARS2, EIF3B, MED18, NUP62, BRCA2, DDX51, COX17, NDUFA8, FARS2, YEATS4, WDR1, RCL1, ZNF676, HNRNPU, EFL1, SART1, NCOA4, NDUFB8, WAC, CTU2, MRPS9,
UBE2D3, SEC61G, CDK11A, WDR55, C19orf53, MRPL32, ABCE1, MRPS16, COPZ1, PHF12, COA7, UQCRC1, RTRAF, ZBTB35, FMC1-LUC7L2, ALG1, NOL12, RANGAP1, RIOK2, MRPL53, NUP107, FAM86B1, KAT8, SETD1A, ATP6V1H,
UBE2I, PKMYT1, RAD51, DDX18, POLD1, TCOF1, ZCRB1, CDC73, CWF19L2, TAF1B, RBM14, ANAPC1, DNM1L, TGS1, TFB2M, NDUFB10, GLRX3, CTNNBL1, CRLS1, DDX46, TSEN54, MED22, SMNDC1, MOCS3, DDX27,
PPP2R3C, COQ4, CCNB1, ICE2, CCDC174, SCAP, EEF1B2, MRPL13, UMPS, SKA3, NDUFA11, PSMB7, PABPC1, EIF2B4, DCTN2, TWNK, DENR, TUBGCP5, DNAJC8, METTL3, JAZF1, ZNF207, NOP14, AQP7, NHP2,
SEM1, ORC5, ICE1, CHCHD1, RBM42, CPSF6, NDUFA6, TRAPPC5, PRORP, PLA2G10, NUP35, NUBP2, UBIAD1, GGPS1, NMT1, LARS1, PSMD1, NUP214, PAF1, ZRANB2, POLA2, IPO13, RAB10, SDHD, ERAL1,
ZNG1B, NCAPD2, RFK, CDAN1, POLRMT, NOL8, COX15, QRSL1, TFIP11, WDR73, CEP43, SFSWAP, MCM3AP, ORC4, RPSA, EIF3F, TTI1, RINT1, ESS2, DDX20, INTS1, EIF2B1, YEATS2, NDUFB2, WDR48,
STX4, NOA1, CEP192, NUP153, SURF6, PSMD11, GFPT1, MED19, MIPEP, INTS10, STX5, ANKRD20A2P, NDUFS1, PRRC2A, OGDH, MTG2, TRIT1, NPEPPS, DBF4, POLD2, PSMC1, MRPS28, POP4, CENPH, GMNN,
TUBB8, CCT5, TBCD, CENPC, SPCS3, ORC1, INCENP, DDX11, FXN, SKA1, MRPL55, EXOSC7, BANP, URM1, HUS1, SULT1E1, FAM25G, RBAK-RBAKDN, KRABD5, VPS51, RNF4, RNF8, MYH9, LSM4, MRPS14,
NAA25, GET1, NOL7, NDUFB3, NCAPH, NELFA, GFM1, NAF1, TSEN2, AGAP6, GTF2H1, FAF2, MRPL41, KDM2A, SNAPC4, MRPL17, NOTCH2NLA, CNOT9, AATF, TPT1, RPLP1, TUBGCP3, PALB2, NRBP1, TTF2,
NUP54, GTF2H4, PPIL4, SEC16A, RPS5, PPRC1, GTF3C1, ATIC, PLRG1, POLG2, GJA3, DDX59, GPI, RPL34, USP37, VPS37A, NDUFAB1, PSMD12, ANKRD49, NAA35, E4F1, MRPL35, SLC4A7, HNRNPL, CENPA,
GOLGA6A, MRPL44, MRPS35, DHFR, COG4, LRRC37A3, TERF1, CEP85, OSTC, CDC26, TUBB4B, ZBTB17, RPS23, HNRNPR, SLC35B1, COQ2, MRPS27, PAICS, TSPYL5, NOP53, SLC39A10, ZNG1C, TBCA, TIMM44, TOP1,
TUBGCP6, EIF2B5, SUMO2, VPS18, BAP1, EPOP, KANSL2, MRPL34, STRIP1, LIN54, HGS, CCT6A, SRP19, NOPCHAP1, ZFC3H1, RFC4, SUCO, SPDL1, DHX16, EWSR1, UTP23, NUP160, ACTR1A, DR1, CHMP4B,
GMPPB, AKIRIN2, EXOC3, GFER, RAD51C, H3C13, DDX21, SSBP1, CSTF3, SRPRB, NAA20, PSME1, NUMA1, GET3, RPL7L1, PRKRA, MAD2L1, PNKP, TICAM2, LARS2, RRP1, MRPL28, CTR9, DHX36, EXOSC2,
MED7, RPF1, NPIPA1, MIS12, CNOT1, COG2, FAM133B, PPP2R1A, RPS27, RPL17-C18orf32, CCNK, CCAR1, SUPT16H, DNAJA3, MCMBP, CMIP, PABPN1, GOSR2, TP53RK, MRPS10, FAM32A, LENG8, CAP1, DDX5, TUBGCP4,
UQCRB, BCS1L, PPA2, EMC1, PFDN1, RPF2, MRPL2, CEBPZ, SLC2A1, PRKRIP1, LSM11, VMP1, BANF1, DHODH, POLR3E, AMD1, SLC25A26, WDR25, UBR5, SRSF6, EXOC4, XRCC2, PXN, DOHH, PPIL2,
NDUFB4, URB2, 729574, CXXC1, TSFM, TSEN34, GCN1, SDAD1, TPRKB, SDHB, NUP155, DPF2, HYPK, PPP1R7, BUD13, RAC1, TRMT5, RPL41, HAUS3, GSTT2B, DDX52, HSPE1-MOB4, RNF40, COX10, KLC2,
NOC2L, MRPS18A, TAF10, HJURP, THAP11, BCLAF1, LAMTOR2, XRN1, GABPA, TIMM22, UQCC1, UQCRH, SMG6, RAB7A, TOMM20, EIF3H, NME6, TTC4, SGF29, CEP131, CLSPN, PSMB1, ELP2, YAE1, ATF4,
ZCCHC9, AHCY, RPS19BP1, MED20, GTF2H2C, DNAJC11, VRK1, WDR70, SMC5, PPIL1, INS, NPAT, PHB2, CAMLG, RNF20, GGTLC2, UFL1, PIK3R4, CHD4, SRP9, CENPT, SKIC8, MRPS31, OTOP1, SRCAP,
GTF3C5, NUDT4, DDRGK1, ZC3H18, BIRC6, PMVK, DICER1, RPTOR, HAUS4, ZNF492, EXOC2, INTS8, NUCLEOLIN, PTK2, GART, GOLGA8K, AHCYL1, COX11, NDUFB7, COPS2, BCAR1, TUBA1C, STARD7, SNUPN, METTL17,
SEC61B, ATL2, METAP1, ANKRD36, TRMT6, MED29, RPUSD4, C9orf78, TTK, KRTAP5-7, RTTN, HSF1, MRPL50, PPIE, ACTR8, SEC63, ACTR10, STRN, EXOSC1, NDUFAF7, RPL28, ATP6V1C1, FARSA, CDC42, BUB1,
ZNF559, CCT8, PPIA, POTEG, DIMT1, MST1, COX6C, ERCC3, TAF2, CFD, NUP50, PTPN11, MED21, ABHD13, SETD2, MOG, UBA52, ADNP, NKAPD1, THG1L, ADSS2, MRPL40, KIFC2, ESCO2, UTP11,
CDK2, ARGLU1, NDUFAF3, PSMC4, DNTTIP2, ZNG1E, DAP3, TIMM29, MRM2, SSB, MED10, PPP1R15B, MRPL9, THAP12, GLMN, ATP5MF, KNL1, CYB5R4, RHEB, ISG20L2, RBM33, PGP, YBX1, NR2C2AP, BTBD9,
HMGN2, GAR1, FPGS, SMARCA2, TEN1, IPPK, UTP25, EIF4G2, RPP38, CDK6, NDC1, WARS2, SARNP, ZNF253, PSTK, RPS7, MRPS30, TIPIN, RUMY2, TIMM9, LAMTOR3, HECTD1, NDUFA2, CLASRP, IPO9,
FTSJ3, IDH3A, TMSB10, SPTLC1, DSN1, SMARCE1, PPARGC1B, PPP4R2, ADAT2, MRPL22, OPA1, TADA3, EXOC1, MYBL2, NDUFS8, TBL1XR1, SRRM2, RPIA, YPEL5, NDUFS2, EMC4, SAP130, PSMD8, UAP1, SCAND1,
SRSF10, CHMP3, AP1G1, NXT1, CFDP1, NDUFC2, MTRNR2L8, EXOC8, GTF2H2, YY1, NDUFAF8, KRAS, MGAT1, TADA2A, INTS2, WASHC3, SLC33A1, NBAS, ZNHIT1, ATP5F1D, RGP1, DCTN4, CFAP20, RPL29, ANAPC10,
TRMT10C, HAMP, MIOS, NUDCD3, TXNL4B, NCKAP1, PPME1, EIF2S2, PFDN5, SDHC, PEDS1-UBE2V1, MRPS25, MRPL54, COX5B, TTC7A, TFDP1, ZNF442, H2BC13, KAT5, PPIH, C1QBP, DLG5, NFYA, TIMM13, H3-3A,
MANF, FNTA, CPOX, PTPMT1, AURKAIP1, DLG1, RAD1, SNRPA, TWF1, HSCB, FBXW11, NEMF, ARL4D, PPP1CB, UQCC2, CAND1, DPH2, LIAS, SDHAF2, FGF10, UNC50, VEZT, TBP, ASCC3, DDX39B,
USP10, OR4K1, GTF3C4, GTF2H3, NASP, TBCE, TOX4, IBA57, PNN, ARFRP1, COQ5, E2F6, SCD, ZFP36L1, YTHDC1, LCMT1, CPAMD8, BPTF, CNBD2, SMC6, SKP2, EIF4G1, MTERF4, COQ7, MKRN1,
MRPL30, GRSF1, KRTAP4-2, MZT1, MAX, SF3B6, METAP2, STAMBP, NFRKB, FCHO2, PREB, DYNLL1, WDR83OS, IREB2, CBX1, UNC45A, ATP5F1C, ZNF593, PC, RPL36AL, UBA6, SLC25A37, PIK3CA, CDK12, RNF168,
PTBP1, EIF5B, SIN3A, IFT70A, SREBF1, USP7, ODR4, MRPL46, LINC02875, COA6, SPDYE2, PRDM10, ELP4, ELOA3BP, SPCS2, CUL3, MRPL36, LCE1C, NFE2L2, RSRC2, NDUFB9, NSMCE2, RBM4, USP1, NFU1,
TEDC1, MRGBP, PTDSS1, RTF1, MRPL37, RHOQ, MRPS18C, SPATA31A6, DPY19L2, USP19, TIPARP, GTF3C2, OR11H1, RTEL1, UQCR10, NSRP1, STN1, ASPM, EIF4B, WTAP, EPN3, H2AX, YPEL1, VARS2, NOL11,
METTL1, MAU2, DRG1, NSUN4, HSPA14, ACSL3, CAD, KIF18B, PARN, LINC03124, LSM5, MRPL3, GTF3C3, ATP5F1B, KRT17, DPH6, TAF12, PSD4, MED31, RNF19A, PYURF, SRPRA, SP2, ZNHIT6, KIF14,
FDX1, SPRTN, H2AC20, BACC1, KATNB1, ORC3, MRPL51, PDCD7, STRAP, STXBP3, UQCRQ, TAF3, WDR24, STX18, XYLT2, ARHGEF7, ISCA1, UFSP2, SDHAF1, HSP90B1, OR7A10, TIMMDC1, TEFM, OR2A1, C3orf38,
GEMIN7, PRP4K, COIL, ADAR, TIMM23, IFITM3, DPH1, GTPBP10, RIF1, TOE1, ARID1A, EDC4, NELFE, INTS12, PPP6R3, PSAT1, TIMCC, PRODH, NDUFA5, GPATCH1, CCNL1, CBLL1, GLS, RANBP1, LST1,
NPM1, TUBA1B, H2AC4, LIMS1, ASNSD1, TEDC2, COA3, SSBP3, DCPS, CFL1, SETD5, PFAS, UTP6, ANKRD11, OR4F21, ZBED11, BTF3L4, MSTO1, EXOC7, PCYT1A, LRRC1, GADD45GIP1, SCRT1, PFN1, ZNF622,
BNIP1, PMM2, KRT10, DPPA5, SFXN1, ARPC4, HMGB1, DDX6, FANCF, ABT1, CHMP1A, RAC3, PTCD1, POU5F1B, ELAVL1, RTF2, CNOT2, NSD1, STAT5A, SLC30A9, SUPT4H1, ZFP69B, NFKBIE, SERBP1, MRPL20,
ALYREF, DDX19A, SPAG4, ALG8, SLC3A2, C1D, EXOSC9, BCL2L1, CFLAR, CENPX, BRPF1, OVGP1, SYNPO2L, PDE4DIP, TSLIG3B, XPR1, RDM1, HEMK2, UBXN4, PYM1, DNMT1, COX6A1, LENG1, CCDC144NL, WDTC1,
CEP135, DERL2, MCAT, PPP1CA, ZFP90, LIG3, MED28, CEP152, FBLIM1, SKP1, ACD, USP14, INTS14, COG6, DDX1, LIG1, 10896, CPAP, HOXC10, TAF13, EHMT1, PABIR1, SIMC1, H2BC6, STON1-GTF2A1L,
COX5A, PDE12, VPS16, TRIM49C, TSSK3, CDC42SE1, COG8, MBNL1, GFM2, NUCB1, EXOC5, GAS2L2, SLC7A5, C17orf58, RPUSD3, ZZZ3, USP17L5, ZFR, SAMM50, NDUFA10, CCDC12, ALG9, COX4I1, SUGT1, ATP6V0A1,
RRAGA, ZNF254, ORC2, CCS, POLR2M, USF2, NBEAL1, INTS15, ITGB7, ZNF816-ZNF321P, METTL23, MECR, POLG, SMARCA5, MTERF3, ANLN, CHTF8, HMBS, HLA-C, DHX9, TCERG1, OR1J1, ZW10, GDI2, NDUFV2,
ALDH18A1, PHF23, KANSL1, FECH, FLII, SYT1, NUP58, CCDC144A, AZIN1, DTX2, PGLS, TMEM167A, CD2BP2, RBM18, UCN, ARPC3, LIN9, CACNB3, MYO1H, FBXO47, GON4L, PEX26, RBM23, E2F3, CCP110,
OXSM, BET1, FNBP4, TRA2B, ZNF407, MRE11, OR7A17, INTS13, OLFML3, LRRTM3, H2AZ1, CD1D, SULT6B1, OSBP, TMEM69, EPC2, KDM8, MTRNR2L1, TAF6L, ZC3HC1, MBTPS1, RPP25L, PTTG1, OR7D4, JMJD6,
TAS2R10, ARMC5, RARS1, IFITM2, CEACAM6, NDUFS3, CDK5RAP2, ST20, MRPL1, GALP, MRPL48, RPRD1B, MIMS1, SETDB1, COA5, KAT14, RNASEH2A, TANK, PPM1E, PTAR1, FOXRED1, ARRB1, OTX1, H2BC4, ZNF763,
POLR1G, SPAG5, TMEM240, MRPL23, ARMC6, MATR3, MRPL19, DIPK1A, CEP68, NARS2, TRIP12, CEP295, NPIPA5, TPK1, HNRNPUL2, JUNB, SLC25A19, EIF1, MKNK1, ELOC, ACTR1B, MYADM, ZNF382, ISYNA1, ASF1A,
NPB, MLST8, TAX1BP1, VPS39, ZC3H4, SDC1, MXRA7, TTF1, SCAF8, COX6B1, GOLGA6L1, NIPAL2, TFAP2C, ALG1L1P, SIGLEC14, PDPK1, ATP5ME, POLE3, NOS1AP, C1QTNF4, LIPT1, HMGA1, RAB11FIP4, PRODH2, ATP1B3,
BORCS8, PA2G4, CLPX, BRD2, GSDMA, DROSHA, MEIOC, RHPN1, UBE2Z, AGAP5, NDUFB5, ZNF20, SCO1, TAF1A, MYO15A, BTF3, IL12RB2, LRRC37B, ARGFX, MCRS1, PIGS, GEMIN2, DDX17, MOK, CBLN1,
USH1G, RBM34, TMEM97, TRUB2, TLCD1, KIF22, KLHL11, KIF1B, SLC38A11, SNRNP48, FRG2, VPS29, TVP23C, APC, RRP9, CDKL3, TBC1D3B, KCNE2, ARF1, ZNF468, PDCD6, MSL1, CHD1, SETD1B, COG1,
PRPF18, CYP2A13, LARP4, CTBP2, PPY, COX20, MLX, TMEM82, INO80, EIF3J, ZGRF1, PGBDF, RBM15

Screen: Cell-essential genes in NCI-H322
To identify gene hits at an FDR < 0.05, ORCS estimated FDRs for the CERES Avana dataset using customized gold-standard positive and negative sets of genes. The custom positive set included genes essential in at least 90% of cell lines in both the CERES Avana dataset (PMID:29083409) and the 10 lines included in Bertomeu et al. (PMID:29038160). The custom negative set included genes essential in zero cell lines from one of the two datasets and in <=10% of the other dataset.
Cells: NCI-H322 (Non-Small Cell Lung Cancer Cell Line)
Setup: Timecourse, 21 Days
Phenotype: cell proliferation
